Organism: Homo sapiens
Source: Enrichr library LINCS L1000 Chem Pert
Set type: genes differentially expressed after treatment with a drug or compound
Resource: https://clue.io/

Up-regulated or higher (41):
- CD320 (CD320 molecule)
- BTBD3 (BTB domain containing 3)
- DUSP7 (dual specificity phosphatase 7)
- AKR1C3 (aldo-keto reductase family 1 member C3)
- AP2S1 (adaptor related protein complex 2 subunit sigma 1)
- CAPN10 (calpain 10)
- ARL6IP1 (ARL6 interacting reticulophagy regulator 1)
- LSM14A (LSM14A mRNA processing body assembly factor)
- JPT2 (Jupiter microtubule associated homolog 2)
- AASS (aminoadipate-semialdehyde synthase)
- P4HTM (prolyl 4-hydroxylase, transmembrane)
- IFNA2 (interferon alpha 2)
- NFIB (nuclear factor I B)
- CCND3 (cyclin D3)
- UTP14A (UTP14A small subunit processome component)
- ECHDC1 (ethylmalonyl-CoA decarboxylase 1)
- NRG1 (neuregulin 1)
- NPTN (neuroplastin)
- CCDC81 (coiled-coil domain containing 81)
- CHD8 (chromodomain helicase DNA binding protein 8)
- NPTX1 (neuronal pentraxin 1)
- AMDHD2 (amidohydrolase domain containing 2)
- CD86 (CD86 molecule)
- CDK1 (cyclin dependent kinase 1)
- ADAMTS7 (ADAM metallopeptidase with thrombospondin type 1 motif 7)
- DSP (desmoplakin)
- STK39 (serine/threonine kinase 39)
- HOMER2 (homer scaffold protein 2)
- HSPA13 (heat shock protein family A (Hsp70) member 13)
- AMPH (amphiphysin)
- PPCDC (phosphopantothenoylcysteine decarboxylase)
- GABBR2 (gamma-aminobutyric acid type B receptor subunit 2)
- GPR107 (G protein-coupled receptor 107)
- BCLAF1 (BCL2 associated transcription factor 1)
- IL6ST (interleukin 6 cytokine family signal transducer)
- LOC440434
- ELK4 (ETS transcription factor ELK4)
- CALU (calumenin)
- PRPF18 (pre-mRNA processing factor 18)
- LAP3 (leucine aminopeptidase 3)
- CTRL (chymotrypsin like)

Down-regulated or lower (43):
ADAM17, ADAR, ADD3, ADRB3, AFF1, APOE, ARHGAP25, ATXN2L, BEX4, C6, CD14, CD53, CD55, CEP68, CFAP68, CLU, CNTLN, COPZ1, CORT, CSN2, CUL4B, CYP51A1, DAXX, DMWD, ENSA,
EPOR, ERG, EXT2, FAM163A, GOLGB1, HPCAL4, HSD17B12, IGFBP2, IL17RC, MIA2, NFATC4, PRB1, PTPRC, PUM2, PWP1, RAI14, STK10, ZNF83

Gene list: CPC006 HCC515 6H-gemcitabine-0.08
